# Bergenin_SW 900

Organism: Homo sapiens
Source: Harmonizome dataset Tahoe Therapeutics Tahoe 100M Perturbation Atlas
Set type: drug perturbation
Association: gene-drug perturbation associations by differential expression of gene following drug perturbation
Measurement: gene expression by RNA-seq

Bergenin perturbation in SW 900 cell line (Tahoe Therapeutics)

Increased expression (100):
- GBE1 (1,4-alpha-glucan branching enzyme 1)
- ASPH (aspartate beta-hydroxylase)
- AKAP12 (A-kinase anchoring protein 12)
- FAM13A (family with sequence similarity 13 member A)
- LOC102724023 (glutamine amidotransferase class 1 domain containing 3B)
- P4HB (prolyl 4-hydroxylase subunit beta)
- KCNMA1 (potassium calcium-activated channel subfamily M alpha 1)
- HSP90B1 (heat shock protein 90 beta family member 1)
- ERRFI1 (ERBB receptor feedback inhibitor 1)
- PLOD2 (procollagen-lysine,2-oxoglutarate 5-dioxygenase 2)
- MCL1 (MCL1 apoptosis regulator, BCL2 family member)
- DUSP6 (dual specificity phosphatase 6)
- FTH1 (ferritin heavy chain 1)
- ENO1 (enolase 1)
- P4HA1 (prolyl 4-hydroxylase subunit alpha 1)
- ITGA2 (integrin subunit alpha 2)
- ATP2B1 (ATPase plasma membrane Ca2+ transporting 1)
- ZFP36L1 (ZFP36 like 1 zinc finger CCCH-type)
- ACTG1 (actin gamma 1)
- TM4SF1 (transmembrane 4 L six family member 1)
- APLP2 (amyloid beta precursor like protein 2)
- POTEF (POTE ankyrin domain family member F)
- DCBLD2 (discoidin, CUB and LCCL domain containing 2)
- AREG (amphiregulin)
- S100A10 (S100 calcium binding protein A10)
- TXNIP (thioredoxin interacting protein)
- PPP1R15A (protein phosphatase 1 regulatory subunit 15A)
- CD55 (CD55 molecule (Cromer blood group))
- PITPNC1 (phosphatidylinositol transfer protein cytoplasmic 1)
- JUN (Jun proto-oncogene, AP-1 transcription factor subunit)
- EGR1 (early growth response 1)
- IFI16 (interferon gamma inducible protein 16)
- SLC2A3 (solute carrier family 2 member 3)
- IL6ST (interleukin 6 cytokine family signal transducer)
- PTPRD (protein tyrosine phosphatase receptor type D)
- UBC (ubiquitin C)
- CAPN2 (calpain 2)
- ERN1 (endoplasmic reticulum to nucleus signaling 1)
- PCBP3 (poly(rC) binding protein 3)
- KCNK1 (potassium two pore domain channel subfamily K member 1)
- MYOF (myoferlin)
- RABGEF1 (RAB guanine nucleotide exchange factor 1)
- LIMCH1 (LIM and calponin homology domains 1)
- ARFGEF3 (ARFGEF family member 3)
- HSP90AA1 (heat shock protein 90 alpha family class A member 1)
- FAM219A (family with sequence similarity 219 member A)
- DOCK5 (dedicator of cytokinesis 5)
- RND3 (Rho family GTPase 3)
- SOX9 (SRY-box transcription factor 9)
- OXR1 (oxidation resistance 1)
- FLNA (filamin A)
- GOLGB1 (golgin B1)
- NALF1 (NALCN channel auxiliary factor 1)
- FOS (Fos proto-oncogene, AP-1 transcription factor subunit)
- ATP2A2 (ATPase sarcoplasmic/endoplasmic reticulum Ca2+ transporting 2)
- NT5E (5'-nucleotidase ecto)
- WWTR1 (WW domain containing transcription regulator 1)
- PLIN2 (perilipin 2)
- BOD1L1 (biorientation of chromosomes in cell division 1 like 1)
- TMF1 (TATA element modulatory factor 1)
- NR3C1 (nuclear receptor subfamily 3 group C member 1)
- SGMS2 (sphingomyelin synthase 2)
- SPATS2L (spermatogenesis associated serine rich 2 like)
- SPIRE1 (spire type actin nucleation factor 1)
- LRRFIP1 (LRR binding FLII interacting protein 1)
- HIVEP2 (HIVEP zinc finger 2)
- SAMD4A (sterile alpha motif domain containing 4A)
- TGM2 (transglutaminase 2)
- NFATC2 (nuclear factor of activated T cells 2)
- IFI44L (interferon induced protein 44 like)
- LOXL2 (lysyl oxidase like 2)
- ENO2 (enolase 2)
- NDRG1 (N-myc downstream regulated 1)
- IGFBP3 (insulin like growth factor binding protein 3)
- HM13 (histocompatibility minor 13)
- IFI27 (interferon alpha inducible protein 27)
- FOSL1 (FOS like 1, AP-1 transcription factor subunit)
- APBB2 (amyloid beta precursor protein binding family B member 2)
- ST3GAL1 (ST3 beta-galactoside alpha-2,3-sialyltransferase 1)
- RB1CC1 (RB1 inducible coiled-coil 1)
- ZNRF1 (zinc and ring finger 1)
- GPC6 (glypican 6)
- EXT1 (exostosin glycosyltransferase 1)
- RFX2 (regulatory factor X2)
- RUNX1 (RUNX family transcription factor 1)
- NAV2 (neuron navigator 2)
- MARCHF3 (membrane associated ring-CH-type finger 3)
- PFKP (phosphofructokinase, platelet)
- PCBP1 (poly(rC) binding protein 1)
- GJA1 (gap junction protein alpha 1)
- BNIP3L (BCL2 interacting protein 3 like)
- CRIM1 (cysteine rich transmembrane BMP regulator 1)
- EPRS1 (glutamyl-prolyl-tRNA synthetase 1)
- HLA-A (major histocompatibility complex, class I, A)
- CHD1L (chromodomain helicase DNA binding protein 1 like)
- DAB2 (DAB adaptor protein 2)
- ITGA3 (integrin subunit alpha 3)
- FOSB (FosB proto-oncogene, AP-1 transcription factor subunit)
- RBBP6 (RB binding protein 6, ubiquitin ligase)
- HS6ST3 (heparan sulfate 6-O-sulfotransferase 3)

Decreased expression (100):
- FN1 (fibronectin 1)
- PTGS2 (prostaglandin-endoperoxide synthase 2)
- NRG1 (neuregulin 1)
- HSPA5 (heat shock protein family A (Hsp70) member 5)
- GLIS3 (GLIS family zinc finger 3)
- CYP1B1 (cytochrome P450 family 1 subfamily B member 1)
- GAPDH (glyceraldehyde-3-phosphate dehydrogenase)
- CXCL8 (C-X-C motif chemokine ligand 8)
- CANX (calnexin)
- RICTOR (RPTOR independent companion of MTOR complex 2)
- HIF1A (hypoxia inducible factor 1 subunit alpha)
- HNRNPU (heterogeneous nuclear ribonucleoprotein U)
- SMURF2 (SMAD specific E3 ubiquitin protein ligase 2)
- ERO1A (endoplasmic reticulum oxidoreductase 1 alpha)
- TMEM156 (transmembrane protein 156)
- KCNQ5 (potassium voltage-gated channel subfamily Q member 5)
- PLCB1 (phospholipase C beta 1)
- SYT1 (synaptotagmin 1)
- ABCA1 (ATP binding cassette subfamily A member 1)
- OSMR (oncostatin M receptor)
- ITGA1 (integrin subunit alpha 1)
- AOPEP (aminopeptidase O (putative))
- FTL (ferritin light chain)
- TBL1XR1 (TBL1X/Y related 1)
- RBM39 (RNA binding motif protein 39)
- NRP1 (neuropilin 1)
- LCORL (ligand dependent nuclear receptor corepressor like)
- RUNX2 (RUNX family transcription factor 2)
- NTN4 (netrin 4)
- SPAG9 (sperm associated antigen 9)
- ZC3HAV1 (zinc finger CCCH-type containing, antiviral 1)
- PKM (pyruvate kinase M1/2)
- KMT2C (lysine methyltransferase 2C)
- MKLN1 (muskelin 1)
- ARF1 (ARF GTPase 1)
- H1-0 (H1.0 linker histone)
- MBD5 (methyl-CpG binding domain protein 5)
- FBXW11 (F-box and WD repeat domain containing 11)
- TMSB10 (thymosin beta 10)
- RPS20 (ribosomal protein S20)
- ARID4B (AT-rich interaction domain 4B)
- ZFAND3 (zinc finger AN1-type containing 3)
- NAMPT (nicotinamide phosphoribosyltransferase)
- HNRNPA2B1 (heterogeneous nuclear ribonucleoprotein A2/B1)
- GNB1 (G protein subunit beta 1)
- B4GALT5 (beta-1,4-galactosyltransferase 5)
- RNF213 (ring finger protein 213)
- QKI (QKI, KH domain containing RNA binding)
- MARCHF6 (membrane associated ring-CH-type finger 6)
- CALR (calreticulin)
- PLEKHA5 (pleckstrin homology domain containing A5)
- DENND5B (DENN domain containing 5B)
- TGFA (transforming growth factor alpha)
- HMGA2 (high mobility group AT-hook 2)
- LOC112694756 (uncharaterized LOC112694756)
- TMSB4X (thymosin beta 4 X-linked)
- PNISR (PNN interacting serine and arginine rich protein)
- NPEPPS (aminopeptidase puromycin sensitive)
- ENAH (ENAH actin regulator)
- GRB10 (growth factor receptor bound protein 10)
- RHEB (Ras homolog, mTORC1 binding)
- RPS19 (ribosomal protein S19)
- TRIP12 (thyroid hormone receptor interactor 12)
- SOD2 (superoxide dismutase 2)
- RLF (RLF zinc finger)
- TXNRD1 (thioredoxin reductase 1)
- RAD21 (RAD21 cohesin complex component)
- TTC28 (tetratricopeptide repeat domain 28)
- RBMS1 (RNA binding motif single stranded interacting protein 1)
- WSB1 (WD repeat and SOCS box containing 1)
- KLHL5 (kelch like family member 5)
- BIRC6 (baculoviral IAP repeat containing 6)
- KDM3A (lysine demethylase 3A)
- RNF145 (ring finger protein 145)
- SCD (stearoyl-CoA desaturase)
- CDC27 (cell division cycle 27)
- UBR5 (ubiquitin protein ligase E3 component n-recognin 5)
- PLEKHB2 (pleckstrin homology domain containing B2)
- PUM2 (pumilio RNA binding family member 2)
- TNS3 (tensin 3)
- ASH1L (ASH1 like histone lysine methyltransferase)
- PARD3 (par-3 family cell polarity regulator)
- ATXN2 (ataxin 2)
- ETV6 (ETS variant transcription factor 6)
- EPS8 (EGFR pathway substrate 8, signaling adaptor)
- RPS6 (ribosomal protein S6)
- NHS (NHS actin remodeling regulator)
- NEK7 (NIMA related kinase 7)
- AHR (aryl hydrocarbon receptor)
- DYRK1A (dual specificity tyrosine phosphorylation regulated kinase 1A)
- RPH3AL (rabphilin 3A like (without C2 domains))
- AEBP2 (AE binding protein 2)
- SRPK2 (SRSF protein kinase 2)
- SMOX (spermine oxidase)
- MIS18BP1 (MIS18 binding protein 1)
- HLA-B (major histocompatibility complex, class I, B)
- SLC5A3 (solute carrier family 5 member 3)
- ARL6IP1 (ARL6 interacting reticulophagy regulator 1)
- DNAH5 (dynein axonemal heavy chain 5)
- PTBP3 (polypyrimidine tract binding protein 3)
